TAAR9 knockdown 96h MCF7
Homo sapiens, Enrichr library L1000 Kinase and GPCR Perturbations

Set type: genes differentially expressed after knockdown, knockout, mutation or overexpression of the named gene
Resource: https://clue.io/

Up-regulated or higher (300):
PPM1D, BCO1, DHX32, TIMM50, PAPPA2, POTEKP, DMC1, RB1, OR10H3, MCM3AP, ZNF682, GALR2, NME7, DTX3, CHRNB4, DRC3, THY1, FLJ11292, DRD3, KPNA5, TMEM132A, GPR162, CATR1, ATG10, POU6F2,
LYZL6, USP53, HRH4, IDH2, GLRA1, AIF1, PDE6C, GPR31, IFNA7, RIOK3, KAZN, TRD, CABP2, SLC22A13, CDY1, OSM, SYT12, CHST5, SLC26A10P, ABHD18, CLGN, LAP3, TM4SF5, WNT2B, EPS8L1,
SLC4A10, DDIT3, ZNF355P, PTTG2, SMG7-AS1, SPATA31F2P, PREX2, B3GALT5, CDKL5, ANKRD26, CRX, HOXA2, SIRT7, PPM1E, HCN4, ATXN3L, AVPR2, PAX1, LMTK1, OR2W1, IFNA14, ACTL8, LRTM1, LOC729164, CLUL1,
RPS2P45, GRM6, NAG18, ZNF41, TRPC2, PPP1R3A, G6PC2, LOC100131298, RPS24, OR2B6, TTTY2, CHRNA10, TAS2R14, PLA2R1, ALDOA, PAFAH2, LIPA, CRHR1, DDX50, DCAF15, NUDT7, MTHFD1, GLRA3, MYO3A, LIPE,
SLC4A2, LOC257152, TAAR2, GUCY2D, CRYBA1, CBX8, THRB, MYH1, PCDH17, PPY2P, SYCP1, OVOL2, GCM2, PCDHGB6, CTNS, HSF2, TRMT44, BPESC1, SLC35A2, ZFP69B, IGF1R, RBKS, UBTF, ZNF250, GHRHR,
CADM1, SCAI, ZBTB33, IMPG1, PGP, KCNJ2, TUB, PGS1, TMEM183A, QKI, XRCC3, EBNA1BP2, FOXD3, ZNF571, SLC27A3, CLCA3P, DPYSL4, LOC100127886, DDIT4, PPP5C, RBP4, AMELX, NIN, KCNB2, PDC,
CFAP43, CDH8, TBR1, RAB11FIP3, FSHR, ODR4, FHIP2B, KIF25, MLNR, RPL7A, PHF3, USP49, KIR3DL1, MYH14, DDR1-DT, RPIA, ZZEF1, EEF1B2, ZNF205-AS1, TMEM8B, EIF3M, HCG4B, TAS2R13, PCDHA9, PRKG1,
ZNF780B, MTMR7, VHL, ACKR5, EMX1, OR2F2, PFKFB2, MAN1A2, ATP8B3, ABHD6, DDN, TTC22, RARS2, SP4, PRO2012, FAM153A, CISD1, RPGRIP1L, TAS2R7, CFAP68, CDH9, LOC1720, AP4E1, CYSLTR1, TIGD6,
WDR62, SCN8A, DELEC1, GPR50, DNALI1, ZNF81, ZFP36, ARFGAP1, P2RX2, C22orf46P, SUGP1, CHAT, PCDH11X, RREB1, TAS2R3, GRIN2B, GPR137, NPFFR1, NMBR, PDE6H, IFNA5, SPX, BCL2L13, FOXB1, GNRH1,
PTGER1, ZNF507, TLL1, POLR1HASP, CACNA2D1, ZNF710, FGD2, ACAA1, USH2A, ARHGEF1, GDNF, SPP1, DNAJC17, RPL32, CHRNG, SPTBN5, ZNF674, SHB, PPA1, PODNL1, LOC100505960, TCF20, MAU2, ARHGEF15, MTM1,
C19orf73, PLAAT2, INHBC, DIAPH2, RPL7, NAA35, IL18BP, PURG, DCC, ADGRG1, AGBL3, CEP152, FAM149B1, GUCA1A, MYH7, TRPC5, OR7E87P, MTERF3, LUC7L, CEP250, SYCE1L, RAD21L1, RFPL1, ATXN3, ST8SIA2,
RPS6KA6, TBC1D31, AARSD1, CHRM4, OR2B2, GMEB2, FBXL15, SMAD5-AS1, MAPKAPK5-AS1, ZNF224, MMP24, CTBP2, TRIM3, TPT1P8, TSHB, DBT, OR3A1, KRTAP1-3, RAVER2, KRTAP9-9, TNFRSF11A, PCID2, CNTN5, KIR2DS2, MMP27

Down-regulated or lower (300):
ABCB6 ABLIM1 ACTR1B ADAM7 ADCK2 ADGRE5 ADORA1 ADRB1 ALX3 AMFR ANP32E AP1G1 AP1S2 APBA3 APC2 APPBP2 ARMC8 ARMCX4 ARPIN ATF2 ATG13 ATRN BAMBI BATF3 BBS10
BCL7B BMP1 BZW1 C2CD2L CADM4 CAMSAP1 CBX5 CCDC70 CCIN CCKAR CCL7 CCT2 CCZ1 CD300C CD36 CEND1 CHD1 CHPF CKAP4 CLASP2 CLIC4 CLIP2 CLPB CLSTN1 CMTM6
CNTNAP1 COG4 COL18A1 COPS4 CPNE3 CRYGB CTNNAL1 CUL9 CYP3A43 CYP4F2 CYP4F8 DGCR11 DHRS12 DHRS7 DIAPH1 DICER1 DNAJC16 DNM1 DRP2 E2F8 EDA2R EDEM2 EDNRA EEF1AKMT2 EEF1G
EFCAB14 EFNA2 EIF5A EMC8 ENTPD5 ERAP1 ERH EXD2 F12 FBXL5 FERMT1 FGF17 FLRT1 FOSL1 GABRA6 GALNT1 GET1 GIT2 GNAI2 GOLIM4 GPR17 GPX4 GRM1 GRSF1 H4C13
HCRTR1 HDGFL3 HES2 HGFAC HK3 HNRNPDL HNRNPU HROB HTR5A IRF9 ITGB5 ITSN2 JADE2 JAK2 JUN KANK2 KCNA2 KCNA4 KCNAB3 KIF5C KLHL21 KLHL29 KPNA4 KRT35 KRT38
KSR1 LARP1 LBR LGALS8 LHX5 LILRA2 LLGL1 LMNA LMNB2 LRCH3 LRCH4 LRP10 LRRC40 LRRC75B LRRFIP2 LTA4H LYN MACROD1 MAML1 MAP3K9 MATN3 MAX MC1R MCFD2 MFAP3
MKRN2 MKRN3 MLLT10 MRPL19 MRPL28 MRPS2 MSRA MTA2 MUSK MYL12B MYNN NBR1 NCBP2 NDUFA9 NDUFAF5 NECTIN1 NECTIN3 NF1 NFKB2 NLGN3 NNT NPAS3 NPDC1 NRF1 NRG2
NTSR1 NUDT1 ONECUT1 ONECUT2 OR1F2P OXSR1 P4HA2 PARL PAX7 PAXBP1 PFKFB1 PGAM2 PGPEP1 PIGC PIN1 PIWIL1 PLA2G3 PMS2P3 PNMA3 POGZ POLD1 POMT2 POP5 PPIG PPP1R2C
PPP2CA PPP2CB PPP4R3B PPP6R1 PRDM9 PSD4 PSMC1 PSMC4 PSMD11 PSMD2 PSME1 PURA PWP1 RCE1 REPIN1 RFXANK RIT2 RNF139 RPE RPL21 RPL27 RPS10 RPS15A RPS27 RPS3
RRP1B RRP8 RTF1 RUNX1 S100A13 SAC3D1 SARDH SCN1A SCN5A SEMA5A SEMA6D SENP5 SEPTIN8 SFRP5 SGCD SHANK2 SIPA1 SLC25A36 SLC33A1 SLC35A3 SLC35F2 SLC35F6 SLC61A1 SLC9D1 SLITRK3
SMIM14 SMIM8 SMURF1 SORBS3 SOX1 SOX14 SPACA1 SPG21 SPINT2 SPOP STAMBPL1 STK25 TAF10 TENM4 TGFB1I1 TIA1 TICAM1 TIMCC TIMM13 TMEM70 TMPO TOM1 TPSD1 TRAK2 TRIAP1
TRIM25 TTC33 TTTY15 TWF2 TXK TYMS UBE2A UBE2D1 UBE2N UGGT2 UTP20 VCX2 WDR59 WDR83OS WNT11 WNT16 WNT6 WNT8B YME1L1 ZFY ZNF137P ZNF304 ZNF551 ZNF586 ZPR1P1
